CPC006 HEPG2 6H-akti-1/2-9.1
Homo sapiens, Enrichr library LINCS L1000 Chem Pert

Set type: genes differentially expressed after treatment with a drug or compound
Resource: https://clue.io/

Up-regulated or higher (61):
- BLTP1 (bridge-like lipid transfer protein family member 1)
- DSG2 (desmoglein 2)
- MDN1 (midasin AAA ATPase 1)
- IFNA14 (interferon alpha 14)
- NAXD (NAD(P)HX dehydratase)
- NPAS2 (neuronal PAS domain protein 2)
- IGFBP1 (insulin like growth factor binding protein 1)
- NPHP4 (nephrocystin 4)
- TAF6 (TATA-box binding protein associated factor 6)
- SLC25A13 (solute carrier family 25 member 13)
- SCYL3 (SCY1 like pseudokinase 3)
- ALG12 (ALG12 alpha-1,6-mannosyltransferase)
- CLPX (caseinolytic mitochondrial matrix peptidase chaperone subunit X)
- IFT122 (intraflagellar transport 122)
- EIF5A (eukaryotic translation initiation factor 5A)
- CDH3 (cadherin 3)
- CBFA2T2 (CBFA2/RUNX1 partner transcriptional co-repressor 2)
- CLEC7A (C-type lectin domain containing 7A)
- FRMPD1 (FERM and PDZ domain containing 1)
- PTMA (prothymosin alpha)
- TAPBPL (TAP binding protein like)
- PRKX (protein kinase cAMP-dependent X-linked catalytic subunit)
- ASPN (asporin)
- ABL1 (ABL proto-oncogene 1, non-receptor tyrosine kinase)
- C5 (complement C5)
- CHRDL1 (chordin like 1)
- ARHGAP32 (Rho GTPase activating protein 32)
- CLCNKB (chloride voltage-gated channel Kb)
- PYCR3 (pyrroline-5-carboxylate reductase 3)
- ACSF2 (acyl-CoA synthetase family member 2)
- ADRA1A (adrenoceptor alpha 1A)
- DTNA (dystrobrevin alpha)
- ADH5 (alcohol dehydrogenase 5 (class III), chi polypeptide)
- AHNAK (AHNAK nucleoprotein)
- DLGAP1 (DLG associated protein 1)
- HOXA11 (homeobox A11)
- GNB5 (G protein subunit beta 5)
- COL4A3 (collagen type IV alpha 3 chain)
- KDM4A (lysine demethylase 4A)
- TAX1BP1 (Tax1 binding protein 1)
- IL12A (interleukin 12A)
- CA14 (carbonic anhydrase 14)
- CYP2A7 (cytochrome P450 family 2 subfamily A member 7)
- HAVCR1 (hepatitis A virus cellular receptor 1)
- ARHGAP28 (Rho GTPase activating protein 28)
- HBB (hemoglobin subunit beta)
- PCMT1 (protein-L-isoaspartate (D-aspartate) O-methyltransferase)
- DYRK1B (dual specificity tyrosine phosphorylation regulated kinase 1B)
- ATF2 (activating transcription factor 2)
- BTBD7 (BTB domain containing 7)
- SYTL2 (synaptotagmin like 2)
- FZD9 (frizzled class receptor 9)
- DLGAP2 (DLG associated protein 2)
- BAZ2A (bromodomain adjacent to zinc finger domain 2A)
- IL16 (interleukin 16)
- DLGAP4 (DLG associated protein 4)
- PRR5 (proline rich 5)
- NPY4R (neuropeptide Y receptor Y4)
- BATF (basic leucine zipper ATF-like transcription factor)
- ACAA2 (acetyl-CoA acyltransferase 2)
- ARHGAP33 (Rho GTPase activating protein 33)

Down-regulated or lower (34):
- AAK1 (AP2 associated kinase 1)
- ADGRB1 (adhesion G protein-coupled receptor B1)
- ALDH6A1 (aldehyde dehydrogenase 6 family member A1)
- ANXA11 (annexin A11)
- AP1M2 (adaptor related protein complex 1 subunit mu 2)
- APOC4 (apolipoprotein C4)
- ATF7IP (activating transcription factor 7 interacting protein)
- AVEN (apoptosis and caspase activation inhibitor)
- BAHD1 (bromo adjacent homology domain containing 1)
- BCAT2 (branched chain amino acid transaminase 2)
- BRCA2 (BRCA2 DNA repair associated)
- CCDC33 (coiled-coil domain containing 33)
- CCPG1 (cell cycle progression 1)
- CRY2 (cryptochrome circadian regulator 2)
- DCTN3 (dynactin subunit 3)
- DNTTIP2 (deoxynucleotidyltransferase terminal interacting protein 2)
- EID1 (EP300 interacting inhibitor of differentiation 1)
- EIF4B (eukaryotic translation initiation factor 4B)
- FMO2 (flavin containing dimethylaniline monoxygenase 2)
- FOXG1 (forkhead box G1)
- GUCY1B1 (guanylate cyclase 1 soluble subunit beta 1)
- GUCY1B2 (guanylate cyclase 1 soluble subunit beta 2 (pseudogene))
- HCG4B (HLA complex group 4B)
- HNRNPH2 (heterogeneous nuclear ribonucleoprotein H2)
- NPC1 (NPC intracellular cholesterol transporter 1)
- PLA2G4A (phospholipase A2 group IVA)
- PPWD1 (peptidylprolyl isomerase domain and WD repeat containing 1)
- PRB1 (proline rich protein BstNI subfamily 1)
- RAB27A (RAB27A, member RAS oncogene family)
- SEC61A2 (SEC61 translocon subunit alpha 2)
- SLC25A16 (solute carrier family 25 member 16)
- ZNF148 (zinc finger protein 148)
- ZNF287 (zinc finger protein 287)
- ZNF586 (zinc finger protein 586)
